Organism: Homo sapiens
Source: DSigDB
Evidence: expression signature from Connectivity Map microarrays

Down in HL60 cells (712):
ABCC5, ABCF2, ABHD17B, ABRAXAS2, ACOT9, ACTR2, ACTR6, ADAM9, ADAT1, ADH5, ADPRM, AGGF1, AGK, AGL, AGO3, AIDA, AIP, ALDH5A1, ALG13, ALG3, ALG6, ALKBH1, ALMS1, ANAPC5, ANGEL2,
ANKRD12, ANKRD17, ANP32E, ANXA4, AP1S1, AP3B1, API5, ARFGEF1, ARFIP1, ARHGEF7, ARIH1, ARL1, ARL2BP, ARL4A, ARL6IP5, ARPC4, ARPP19, ATAD2B, ATG4A, ATG5, ATG7, ATM, ATMIN, ATP13A3, ATP2C1,
ATP6AP2, ATP6V1C1, ATP6V1D, ATP8B4, ATRX, ATXN10, ATXN7L3B, B4GALT3, BAG2, BBX, BCL10, BCL11A, BCL2L2-PABPN1, BFAR, BICD2, BIRC5, BLTP1, BMS1, C10orf88, C2orf42, C6orf62, CA2, CALU, CAND1, CASD1,
CASP1, CASP2, CCDC47, CCR2, CD300A, CD46, CDC23, CDC25B, CDC27, CDC50A, CDC6, CDK12, CDK2, CDK9, CDKN1B, CDT1, CDV3, CDYL, CEP135, CEP192, CEP76, CHD1, CHD9, CHIC2, CHMP1B,
CHMP3, CIAPIN1, CLASP2, CLCN3, CLEC11A, CLPTM1, CNOT6, COG5, COMMD10, CPD, CPNE3, CREB1, CREBL2, CREBZF, CSNK1A1, CSNK2A1, CSTF2T, CTBP1, CTDP1, CTDSP2, CTH, CTNS, CUL4B, DCAF11, DCPH1,
DCPS, DCTD, DCTN4, DCTN5, DDX17, DDX18, DDX19A, DDX23, DDX3X, DENND4A, DHX29, DHX9, DICER1, DLAT, DLEU2, DLEU2L, DLX2, DMAC2L, DNA2, DNAJA3, DNAJB1, DNAJB9, DNAJC8, DND1, DNPH1,
DPH3P1, DUSP11, E2F6, ECT2, EDEM3, EDRF1, EEF1E1, EGLN2, EGR1, EIF2S3, EIF3A, EIF4EBP2, EIF5A, EIF5B, ELF1, ELP1, ELP4, EMC1, ENOSF1, ENSA, EP400, EPRS1, ERF, ERO1A, ETNK1,
EZR, FAM20B, FAM8A1, FANCF, FASTKD3, FASTKD4, FBXW2, FDX1, FIRRM, FKBP1A, FKBP4, FLI1, FLNB, FMR1, FOXM1, FOXN3, FOXO3, FOXO3B, FPGS, FRYL, FUS, FXR1, FYN, FZD5, GAB2,
GANAB, GAPVD1, GART, GATAD1, GATD3, GCDH, GCFC2, GCLM, GEMIN2, GFPT1, GGA2, GJA9-MYCBP, GLUD2, GLUL, GLYR1, GMCL1, GMFB, GNE, GNS, GPAA1, GPATCH8, GPR137B, GPS1, GPSM2, GRK6,
GSAP, GTF3C3, GYS1, H2AZ2, HACD2, HACD3, HAL, HAUS3, HBS1L, HGF, HIC2, HIPK1, HMGCR, HMGXB4, HOMER3, HPS5, HS2ST1, HSF2, HSPA14, HSPA1A, HSPA1B, HSPBAP1, HSPE1-MOB4, HSPH1, HUS1,
ICAM2, IDE, IGF1R, IGF2R, IGFBP7, INTS15, IQCB1, IQGAP1, ITGA4, ITPA, ITPR1, JRK, KAT6B, KCNN2, KDM1A, KDM5B, KIF2C, KIFAP3, KLHDC10, KLHL7, KPNA1, KPNB1, KRCC1, KRIT1, LAMC1,
LAMP2, LAMP5, LARP4, LDAH, LDLR, LIN7C, LMAN2L, LMNB1, LOC100505991, LOC100996792, LOC440434, LOC441155, LPIN2, LRRC37A3, LRRC40, LSM5, LYPLA2, MAFF, MAGT1, MALT1, MAN2A1, MAP2K3, MAP7D1, MAPK14, MAPRE1,
MARCHF5, MAT2A, MBNL1, MCM3AP, MCM4, MDC1, MDH2, MED17, MED21, MED6, MEIS2, METTL13, METTL4, MFAP3, MFF, MFN1, MFNG, MICB, MICU2, MKI67, MLXIP, MOB4, MOSPD2, MPHOSPH8, MPRIP,
MRFAP1L1, MRPS18A, MRPS2, MRS2, MSH6, MSL2, MSRA, MTMR1, MTMR9, MTO1, MTRR, MYCBP, MYO10, NAA35, NAA40, NADK, NAPA, NARS2, NASP, NCBP3, NCK1, NCOA2, NCSTN, NDRG3, NECAP1,
NET1, NF1, NFATC1, NFYB, NIPBL, NIPSNAP1, NKAPD1, NKTR, NLE1, NMD3, NME3, NME7, NNT, NOC4L, NOLC1, NPEPPS, NPRL2, NRAS, NSD2, NTAQ1, NUDT21, NUDT4, NUDT4B, NUP62, NUP98,
NXT2, OAZ2, OBI1, OGFOD3, OPA1, ORC2, ORC5, OSGEPL1, OSTM1, P2RX4, PABPN1, PAFAH1B1, PAIP1, PAK2, PALM2AKAP2, PAN2, PANX1, PAPOLA, PAPOLG, PARVB, PAXIP1, PCBP2, PDGFC, PDS5B, PELI2,
PEX2, PEX7, PFAS, PHKA2, PHLDA2, PI4KB, PIAS1, PIGB, PIGC, PIGG, PIGK, PITPNA, PJA2, PKP4, PLEK, PLEKHA2, PNMA1, PNO1, POGLUT1, POLDIP3, POLE, POLE2, POLR1C, POLR2D, POP1,
POT1, PPFIA1, PPID, PPIG, PPM1D, PPP1R10, PPP2R2A, PPP3CA, PPP3R1, PRDM13, PREPL, PRKAR1A, PRKCI, PRKD3, PRKX, PRKY, PRMT3, PRNP, PRP4K, PRPF18, PRPS1, PRPSAP2, PRR3, PRRC2C, PRUNE1,
PSAP, PSAT1, PSMA2, PSMB9, PTBP2, PTBP3, PTCH1, PTER, PTGER4, PTPN11, PWP2, QKI, QPRT, QTRT1, RAB11A, RAB11FIP1, RAB22A, RAB4B-EGLN2, RAB7A, RABGGTB, RAD1, RAD9A, RALGAPA1, RANBP2, RANBP3,
RANBP6, RANGAP1, RAP1GDS1, RAP2A, RAP2C, RAPGEF2, RB1CC1, RBL1, RBM12, RBM8A, RECK, RETREG2, RETREG3, REXO4, RFC3, RFC5, RFX5, RIOK2, RIOK3, RIT1, RMND5A, RNASEH1, RNASEH2B, RNF103-CHMP3, RNF114,
RNF14, RNF144A, RNF24, RNF40, RPL17, RPL17-C18orf32, RPL28, RPP14, RPRD1A, RPS6KA2, RRN3, RRN3P1, RRN3P2, RRP8, RSF1, RSL1D1, RSRP1, RYBP, SAR1B, SATB2, SAXO6, SCAP, SCD, SDF2L1, SDHC,
SEC23IP, SEC24D, SEPHS1, SEPTIN6, SFPQ, SFSWAP, SIDT2, SIRT1, SKAP2, SKIC3, SLC16A10, SLC16A3, SLC25A11, SLC25A15, SLC25A40, SLC25A46, SLC30A5, SLC35A3, SLC35D1, SLC35E1, SLC39A6, SLC61A1, SLC7A6, SLTM, SMAD2,
SMARCA2, SMC2, SMG8, SMG9, SMU1, SMURF2, SNHG17, SNORA5B, SNORD45A, SNORD45B, SNORD45C, SNORD58A, SNORD58B, SNORD58C, SNX11, SNX27, SNX6, SOX4, SPAG9, SPDL1, SPEN, SPG7, SPIN1, SPTSSA, SRBD1,
SRPK1, SRSF1, SRSF10, SRSF6, SS18, SSX2IP, STAT1, STAT3, STK38L, STX12, STX3, SUCLA2, SYNRG, SYPL1, TAF15, TAF6, TAP2, TASOR, TBC1D3, TCF4, TCF7L2, TCFL5, TFAM, TFCP2, TFDP1,
TGDS, TGOLN2, THAP1, THOP1, TIA1, TIMM23, TIMM23B, TIMM44, TJP2, TLK2, TMCO6, TMEM106B, TMEM135, TMEM168, TMEM230, TMEM33, TMEM50B, TMOD1, TMPO, TNFAIP1, TNKS, TNPO2, TOGARAM1, TOM1L1, TOR1A,
TOR1AIP1, TP53BP1, TPD52, TRAF3IP3, TRAK2, TRAM1, TRHDE, TRIM37, TRMT2B, TRRAP, TSEN2, TSN, TSPYL4, TSR2, TSTD2, TTC3, TTC3P1, TTK, TUBGCP4, TUT7, U2SURP, UBE2B, UBE2D2, UBE2I, UBE2J1,
UBE2L3, UBE2N, UBE2W, UBE3B, UBR5, UBXN4, UBXN7, UFL1, UGCG, UGDH, UIMC1, UPF3A, UQCC1, URI1, USP10, USP12, USP15, USP21, USP25, USP8, USP9X, UTP14C, UTP25, UVRAG, VAMP3,
VAPB, VAV3, VCPKMT, VPS13B, VPS41, WAC, WAPL, WDHD1, WDR44, WDR73, WDR77, WIPF2, WNK1, WSB1, WWP1, WWP2, XPO7, XYLT1, YIPF5, YY1, ZBED4, ZBTB11, ZBTB24, ZC3H11A, ZCCHC2,
ZDHHC3, ZDHHC4, ZEB1, ZMYM1, ZNF124, ZNF134, ZNF22, ZNF432, ZNF45, ZNF512B, ZNF573, ZNHIT6

Up in HL60 cells (387):
AAK1, ABAT, ABCA4, ABO, ADAM28, ADAM3A, ADAMTS2, ADARB2, ADCY10, ADIRF, ADRA1A, ADRA1D, ADRB1, AFDN, AFF2, AKAP5, ALDH6A1, ALDOAP2, ALDOB, ALPI, AMBN, ANG, ANKRD40CL, ANKRD53, ANKRD6,
APOA2, APOB, ARHGAP28, ARHGEF10, ARSF, ASAH1, ATP1B4, ATXN3L, ATXN7L1, AZGP1, BAZ1B, BCL2L1, BEND5, BFSP1, BRAP, BRINP1, BTF3P11, CA6, CACNB4, CALD1, CASP4, CC2D1A, CCL14, CCL15, CCL15-CCL14,
CCRL2, CD24, CD52, CD6, CDHR5, CDKL5, CEACAM7, CENPB, CEP290, CLDN3, CLU, COL14A1, CPN2, CSHL1, CST1, CTNNA1P1, CTRB1, CTRB2, CYLC1, CYP39A1, DCBLD2, DLC1, DLGAP1, DMP1, DNAH6,
DNAJB12, DNAJC28, DSPP, EDN3, EDNRA, EEA1, EFR3B, ENPEP, ENTPD5, EPB41L4A, EPHB1, ERG28, EVI5, F2RL2, FAM149A, FCGR3A, FCGR3B, FGF8, FGFR2, FHL1, FLRT2, FLRT3, FLT3LG, FN1, FRMD4B,
FRMPD4, FST, FYB1, GABBR2, GAGE1, GAGE12C, GAGE12D, GAGE12E, GAGE12F, GAGE12G, GAGE12H, GAGE12I, GAGE12J, GAGE2A, GAGE2B, GAGE2C, GAGE2D, GAGE2E, GAGE3, GAGE4, GAGE5, GAGE6, GAGE7, GAGE8, GAS1,
GNGT1, GNRH1, GP1BB, GRM8, GTF2A1, GTF2F2, GUCA2A, HAB1, HABP4, HAPLN1, HES1, HIPK2, HLA-DPA1, HMGB1P17, HMGB3P30, HOOK1, HOXB3, HOXD10, HOXD13, HPR, HTR7P1, ID4, IFT74, IGHA1, IGHG1,
IGHM, IGHV3-23, IGHV3-72, IGHV4-31, IL1RN, IL2, IL3, IL7, ITGA3, ITGB3, ITGB4, ITPR2, JPH3, JUP, KCNB2, KCND3, KCNG1, KCNMA1, KHDRBS2, KIF1C, KLF1, KLF4, KMT2D, KRI1, KRT17,
KRT8P12, KRT8P17, KYNU, LAMA3, LAMB1, LAMB4, LARGE1, LGALS8, LILRB2, LILRB5, LILRP2, LIMD1, LINC00328, LINC01963, LMF1, LOC100506718, LOC1720, LOC441259, LOC57399, LRRC37A4P, LRTM1, LYVE1, MAB21L2, MAF, MAGI1,
MAGI2, MAP1A, MAP2K7, MAP9, MBL1P, MBL2, MDM2, MELTF, MIR622, MOG, MORC1, MRPS11P1, MSMB, MTMR7, MUC5B, MX1, MYH3, MYRF, NACA2, NAG18, NEUROG2, NF2, NFIB, NHERF2, NKX2-1,
NLGN1, NOL3, NRAP, NRG1, NRP1, NRXN1, NRXN2, NSUN6, NUPR1, OAS1, ONECUT2, OPRPN, OR2H2, PABPC1P1, PAGE1, PAX3, PAX8, PBOV1, PBRM1, PCDH7, PCP4, PDAP1, PDE12, PDE6C, PDX1,
PHF2, PHF7, PIK3R4, PKD2L2, PLCB1, PLK4, PMP2, PMS2P1, PMS2P4, PMS2P5, PMS2P6, POLH, POLR3G, PPFIBP1, PPP1R1A, PPP1R2C, PPP1R3A, PRB1, PRB3, PRB4, PRMT2, PRPH, PSD4, PSMD5, PTGER3,
PTMS, PTN, PTPN12, PTPN18, PTPRA, RAB27B, RALGPS1, RBPMS, RCAN1, RERE, RGS14, RPGR, RPL23AP22, RPL27A, RPL37A, RPL38, RPS10, RPS11, RREB1, RTP4, RUFY3, RUNX1T1, S100A12, SCAND2P, SCN2B,
SCT, SEMA6A, SEPT5-GP1BB, SEPTIN10, SEPTIN5, SERINC2, SFRP1, SIX3, SLAMF7, SLC11A1, SLC12A8, SLC22A8, SLC35E3, SMARCA1, SMARCE1P2, SMR3B, SNAPC5, SOX5P1, SP100, SPAG8, SPANXB1, SPANXC, SPANXD, SPATA1, SPATA2L,
SPATA31A1, SPATA31A3, SPATA31A5, SPATA31A6, SPATA31A7, SPATA31C2, SPRR1A, SPRR2B, SPSB1, SPTLC3, SS18, SSX1, ST14, STS, SYT5, SYTL2, TANK, TCIM, TESPA1, TF, TFAP2A, TFAP2B, THBS2, TIGD6, TIMM17A,
TIMM8A, TJP3, TMPRSS4, TMT1A, TNNT3, TNP2, TOP6BL, TP53I11, TRAV13-2, TRO, TSPY1, TSR3, TSSK2, TTC12, TUB, UPF3A, USP27X, UTP14A, VCAN, VPS16, WNT7B, XCL1, XCL2, XYLB, ZC3H7B,
ZMYM5, ZNF254, ZNF334, ZNF407, ZNF415, ZNF440, ZNF460, ZNF550, ZNF717, ZNF749, ZNF79, ZNF81

Down in PC3 cells (5):
DHX9, ELF1, LINC00273, MET, SPEN

Compound: meclofenoxate
